Organism: Homo sapiens
Source: Enrichr library LINCS L1000 Chem Pert
Set type: genes differentially expressed after treatment with a drug or compound
Resource: https://clue.io/

Up-regulated or higher (31):
- AFF1 (ALF transcription elongation factor 1)
- ARHGAP19 (Rho GTPase activating protein 19)
- ATG3 (autophagy related 3)
- ATP8A2 (ATPase phospholipid transporting 8A2)
- BCAR3 (BCAR3 adaptor protein, NSP family member)
- CCND2 (cyclin D2)
- CHCHD7 (coiled-coil-helix-coiled-coil-helix domain containing 7)
- CRTC3 (CREB regulated transcription coactivator 3)
- CYP1A2 (cytochrome P450 family 1 subfamily A member 2)
- EGFR (epidermal growth factor receptor)
- EIF2B3 (eukaryotic translation initiation factor 2B subunit gamma)
- ESR1 (estrogen receptor 1)
- HSPA1L (heat shock protein family A (Hsp70) member 1 like)
- IER3IP1 (immediate early response 3 interacting protein 1)
- IMPG1 (interphotoreceptor matrix proteoglycan 1)
- KCNJ5 (potassium inwardly rectifying channel subfamily J member 5)
- L1CAM (L1 cell adhesion molecule)
- MAPRE3 (microtubule associated protein RP/EB family member 3)
- MSX1 (msh homeobox 1)
- OLFML2B (olfactomedin like 2B)
- PATJ (PATJ crumbs cell polarity complex component)
- PRAME (PRAME nuclear receptor transcriptional regulator)
- RENBP (renin binding protein)
- RREB1 (ras responsive element binding protein 1)
- SRCAP (Snf2 related CREBBP activator protein)
- STUM (stum, mechanosensory transduction mediator homolog)
- TGFB2 (transforming growth factor beta 2)
- WASHC3 (WASH complex subunit 3)
- WBP1L (WW domain binding protein 1 like)
- WSB1 (WD repeat and SOCS box containing 1)
- ZNF33B (zinc finger protein 33B)

Down-regulated or lower (79):
ABCA6 ABCF1 ABHD17A ABLIM1 ADH5 AK2 ALX3 AMACR AMDHD2 ANGPTL2 ANK1 AQP1 ARID5B ARL4D ARSL ASPHD1 ATRAID AURKA BCR BHLHE40 BIRC3 BTD BTG3 CALM1 CAPZB
CARMIL1 CCDC33 CCL5 CCN2 CCND3 CD63 CDC25B CENPC CEP83 CILP CMAS COPS7A CTF1 CYLD DAG1 DMAC2L DOC2B EED EGFR EML3 ETHE1 FAM149B1 FGFR2 FKSG49 FOXA2
FOXC2 FUS GDNF GNPDA1 GPC4 GPD2 GRB10 GYS1 HEG1 HFE HSD17B11 HSPH1 ICAM1 IGFBP1 JADE2 KHDC4 KLHL21 LYRM1 MELK MVB12B NPRL2 OXA1L RHOV SESN1 SFN
SH3BP5 SKIC2 SOX11 TMCO1

Gene set: CPC010 A375 6H-dactinomycin-10.0
